CPC015 MCF7 24H-sildenafil citrate-10.0
Homo sapiens, Enrichr library LINCS L1000 Chem Pert

Set type: genes differentially expressed after treatment with a drug or compound
Resource: https://clue.io/

Up-regulated or higher (40):
- MEIS3P1 (Meis homeobox 3 pseudogene 1)
- CHML (CHM like Rab escort protein)
- RBPMS (RNA binding protein, mRNA processing factor)
- CDK10 (cyclin dependent kinase 10)
- IMPG1 (interphotoreceptor matrix proteoglycan 1)
- CLEC4M (C-type lectin domain family 4 member M)
- PNP (purine nucleoside phosphorylase)
- ADRA1A (adrenoceptor alpha 1A)
- ADA (adenosine deaminase)
- ZNF83 (zinc finger protein 83)
- EI24 (EI24 autophagy associated transmembrane protein)
- LIG3 (DNA ligase 3)
- ECEL1 (endothelin converting enzyme like 1)
- DTNB (dystrobrevin beta)
- SH3BP5 (SH3 domain binding protein 5)
- ELF5 (E74 like ETS transcription factor 5)
- ADAP2 (ArfGAP with dual PH domains 2)
- NR0B2 (nuclear receptor subfamily 0 group B member 2)
- ARHGEF10 (Rho guanine nucleotide exchange factor 10)
- AAGAB (alpha and gamma adaptin binding protein)
- IFT122 (intraflagellar transport 122)
- CEP104 (centrosomal protein 104)
- UBQLN2 (ubiquilin 2)
- CCND2 (cyclin D2)
- BAZ2A (bromodomain adjacent to zinc finger domain 2A)
- WASHC3 (WASH complex subunit 3)
- ACKR4 (atypical chemokine receptor 4)
- RAD50 (RAD50 double strand break repair protein)
- PTK2B (protein tyrosine kinase 2 beta)
- ODR4 (odr-4 GPCR localization factor homolog)
- TAFAZZIN (tafazzin, phospholipid-lysophospholipid transacylase)
- INKA2 (inka box actin regulator 2)
- DYRK2 (dual specificity tyrosine phosphorylation regulated kinase 2)
- BAIAP3 (BAI1 associated protein 3)
- DDB2 (damage specific DNA binding protein 2)
- DYSF (dysferlin)
- H2BC4 (H2B clustered histone 4)
- TAF1A (TATA-box binding protein associated factor, RNA polymerase I subunit A)
- ZNF821 (zinc finger protein 821)
- NEU2 (neuraminidase 2)

Down-regulated or lower (55):
ABCG1, ACOX1, ACTB, ADAM5, ADRB2, AMD1, ANKRD12, ANO10, ANXA3, APOOL, APPBP2, ARL1, ASB1, ASNS, ATP6V0A1, BCL6, CALU, CDC14A, CDH18, CDT1, CES3, CLEC5A, COL4A6, CSGALNACT2, DCAKD,
DUSP3, EVX1, FOLH1, FXYD3, GABRA5, GABRG2, GAS7, GFI1B, GK, GPLD1, GPM6A, GPX7, H2AC8, IL1B, KHDC4, LAGE3, LRRC41, LSR, MELK, MYL9, NENF, NRSN2, PIP4K2B, PSME2, RAI14,
RBM15B, WASF3, ZNF586, ZNF783, ZNHIT2
